Organism: Homo sapiens
Source: Harmonizome dataset NIBR DRUG-seq U2OS MoA Box Gene Expression Profiles
Set type: drug perturbation
Association: gene-drug perturbation associations by differential expression of gene following drug perturbation
Measurement: gene expression by RNA-seq

Increased expression (8):
- FKBP1A (FKBP prolyl isomerase 1A)
- B3GNT8 (UDP-GlcNAc:betaGal beta-1,3-N-acetylglucosaminyltransferase 8)
- C12orf57 (chromosome 12 open reading frame 57)
- RPL37A (ribosomal protein L37a)
- NDUFA11 (NADH:ubiquinone oxidoreductase subunit A11)
- PPDPF (pancreatic progenitor cell differentiation and proliferation factor)
- ROMO1 (reactive oxygen species modulator 1)
- CDC20 (cell division cycle 20)

Decreased expression (20):
BNIP3L, OXSR1, DPY19L1, MED20, GPM6A, TBC1D13, PTK2, RPL12, CACYBP, CLNS1A, RPL4, RPL30, FUCA2, FHL2, LAMTOR5, ANKRD54, COX5A, PDHB, RPS23, RPL34

Gene set: AB-17-WP43_0.01uM
Dose=0.01uM, Loperamide, mu-Opioid Agonists targeting OPRM1 (Novartis, 3955)
Link: https://pubchem.ncbi.nlm.nih.gov/compound/3955
